Gene list: Clobetasol propionate_NCI-H2030
Species: Homo sapiens
Database: Harmonizome dataset Tahoe Therapeutics Tahoe 100M Perturbation Atlas
Description: Clobetasol propionate perturbation in NCI-H2030 cell line (Tahoe Therapeutics)
Set type: drug perturbation
Association: gene-drug perturbation associations by differential expression of gene following drug perturbation
Measurement: gene expression by RNA-seq

Increased expression (100):
- PM20D1 (peptidase M20 domain containing 1)
- MT2A (metallothionein 2A)
- PDE4D (phosphodiesterase 4D)
- NNMT (nicotinamide N-methyltransferase)
- EFNA5 (ephrin A5)
- FGA (fibrinogen alpha chain)
- UTRN (utrophin)
- AKAP13 (A-kinase anchoring protein 13)
- MT1X (metallothionein 1X)
- FGB (fibrinogen beta chain)
- CYP1B1 (cytochrome P450 family 1 subfamily B member 1)
- AKAP12 (A-kinase anchoring protein 12)
- SYNE2 (spectrin repeat containing nuclear envelope protein 2)
- SRGN (serglycin)
- LDHA (lactate dehydrogenase A)
- FGG (fibrinogen gamma chain)
- FTH1 (ferritin heavy chain 1)
- FAM135A (family with sequence similarity 135 member A)
- ANKRD28 (ankyrin repeat domain 28)
- FGD4 (FYVE, RhoGEF and PH domain containing 4)
- SLC38A2 (solute carrier family 38 member 2)
- DNAH5 (dynein axonemal heavy chain 5)
- BIRC3 (baculoviral IAP repeat containing 3)
- MAML3 (mastermind like transcriptional coactivator 3)
- ATF6 (activating transcription factor 6)
- JAK1 (Janus kinase 1)
- GCLC (glutamate-cysteine ligase catalytic subunit)
- CAVIN2 (caveolae associated protein 2)
- AHNAK (AHNAK nucleoprotein)
- WDR43 (WD repeat domain 43)
- RFFL (ring finger and FYVE like domain containing E3 ubiquitin protein ligase)
- KLF6 (KLF transcription factor 6)
- KCNQ5 (potassium voltage-gated channel subfamily Q member 5)
- SPIDR (scaffold protein involved in DNA repair)
- THSD4 (thrombospondin type 1 domain containing 4)
- MTHFD1L (methylenetetrahydrofolate dehydrogenase (NADP+ dependent) 1 like)
- BICC1 (BicC family RNA binding protein 1)
- TBC1D8 (TBC1 domain family member 8)
- KYNU (kynureninase)
- YWHAE (tyrosine 3-monooxygenase/tryptophan 5-monooxygenase activation protein epsilon)
- ATP1A4 (ATPase Na+/K+ transporting subunit alpha 4)
- CD109 (CD109 molecule)
- RAD51B (RAD51 paralog B)
- PRKD1 (protein kinase D1)
- PABPC1 (poly(A) binding protein cytoplasmic 1)
- SLC7A11 (solute carrier family 7 member 11)
- PER1 (period circadian regulator 1)
- CDH4 (cadherin 4)
- MTHFD2L (methylenetetrahydrofolate dehydrogenase (NADP+ dependent) 2 like)
- CSGALNACT1 (chondroitin sulfate N-acetylgalactosaminyltransferase 1)
- ZNF804A (zinc finger protein 804A)
- DTNB (dystrobrevin beta)
- ABCC4 (ATP binding cassette subfamily C member 4 (PEL blood group))
- CITED2 (Cbp/p300 interacting transactivator with ED-rich tail 2)
- THSD7A (thrombospondin type 1 domain containing 7A)
- RERE (arginine-glutamic acid dipeptide repeats)
- FHIT (fragile histidine triad diadenosine triphosphatase)
- PITPNC1 (phosphatidylinositol transfer protein cytoplasmic 1)
- HNRNPA2B1 (heterogeneous nuclear ribonucleoprotein A2/B1)
- INPP4B (inositol polyphosphate-4-phosphatase type II B)
- PDE10A (phosphodiesterase 10A)
- CCND3 (cyclin D3)
- PARD3B (par-3 family cell polarity regulator beta)
- ANXA2 (annexin A2)
- WWOX (WW domain containing oxidoreductase)
- STOM (stomatin)
- SPECC1 (sperm antigen with calponin homology and coiled-coil domains 1)
- TSC22D3 (TSC22 domain family member 3)
- ZFAND5 (zinc finger AN1-type containing 5)
- TIPARP (TCDD inducible poly(ADP-ribose) polymerase)
- AK1 (adenylate kinase 1)
- METAP2 (methionyl aminopeptidase 2)
- ARB2A (ARB2 cotranscriptional regulator A)
- PCBP2 (poly(rC) binding protein 2)
- PRKDC (protein kinase, DNA-activated, catalytic subunit)
- MUSK (muscle associated receptor tyrosine kinase)
- RIMS2 (regulating synaptic membrane exocytosis 2)
- POU5F1 (POU class 5 homeobox 1)
- PDK4 (pyruvate dehydrogenase kinase 4)
- RAPGEF6 (Rap guanine nucleotide exchange factor 6)
- LMO7 (LIM domain 7)
- MTUS1 (microtubule associated scaffold protein 1)
- AKR1C1 (aldo-keto reductase family 1 member C1)
- SRSF1 (serine and arginine rich splicing factor 1)
- DIDO1 (death inducer-obliterator 1)
- USP14 (ubiquitin specific peptidase 14)
- SHC1 (SHC adaptor protein 1)
- PHF20 (PHD finger protein 20)
- RNF213 (ring finger protein 213)
- AMBRA1 (autophagy and beclin 1 regulator 1)
- EPHA5 (EPH receptor A5)
- PMP22 (peripheral myelin protein 22)
- FSIP2 (fibrous sheath interacting protein 2)
- TNRC6B (trinucleotide repeat containing adaptor 6B)
- HDAC4 (histone deacetylase 4)
- TBL1XR1 (TBL1X/Y related 1)
- ITGA10 (integrin subunit alpha 10)
- RABGAP1L (RAB GTPase activating protein 1 like)
- NAMPT (nicotinamide phosphoribosyltransferase)
- ASCC1 (activating signal cointegrator 1 complex subunit 1)

Decreased expression (100):
GAPDH, TM4SF1, ERO1A, PLOD2, VIM, DOCK4, SAMD4A, ROBO2, HSP90AA1, ASPH, RPS2, GRAMD1B, IER3, FTL, ITGB1, STC1, ACTG1, POTEF, CMIP, TFPI2, CXCL8, BNIP3L, RPL19, FAM107B, IGF2,
TPM3, EIF1, KTN1, COXFA4L3, ITGA2, NPM1, RTN4, NR4A2, IGFBP3, NCEH1, SLC2A3, HSPA8, NFAT5, DYNC1H1, S100A6, SVIL, KIF5B, CALM2, SPTBN1, CDCP1, RPS12, NEDD4L, SERPINE2, PPP3CA, SEMA3C,
AP2B1, HSP90B1, PTMA, ETS1, TXNRD1, PKM, YWHAZ, GPRC5A, PTP4A1, PDLIM5, ABL2, MARK3, NAV3, ACTN1, RPS6, BMP6, FLNB, MACF1, SLC38A1, SMAD3, PYGL, FGD6, UBR5, CFLAR, ACTR2,
RPS27A, GBE1, FMNL2, CYP24A1, RPL37A, PFDN2, IL6, CD44, EXT1, CLTC, MCL1, RPS8, PRDX1, HLA-B, GOLGA4, EEF1A1, CTNNA1, UPP1, GLS2, RPLP1, DOCK5, CAVIN1, ERBIN, MGAT5, RICTOR
